# BORCS6

Organism: Homo sapiens
Source: CM4AI KOLF21J CRISPRi Gene Perturbation Atlas, Harmonizome

Up-regulated genes (245):
ABCC11, ABRA, ACOT12, ADAM18, ADGB, ADGRE3, ADGRF5, ADGRG4, ADRA1B, AKR7A3, AKR7L, AMIGO1, ANGPTL8, ANKK1, ANTXR1, AP1S2, APOL1, APOLD1, ARB2A, ARL14EPL, ARX, ASB7, ATG12, ATG9B, ATR,
BASP1, BCL6, BPIFA2, BPIFB4, BPIFC, C11orf16, C1QL3, C1QTNF9, C9orf50, CACNG3, CACUL1, CALHM2, CAPN14, CCDC87, CCR7, CD5, CD6, CDCP1, CDH10, CDK15, CDSN, CELA2A, CELA3B, CELF6, CFAP97D1,
CGB7, CHRNA9, CIMIP2A, CIROP, CLCNKB, COX6A2, CPA4, CRYGN, CSAG3, CX3CL1, CXCL16, CXCL2, CYP24A1, DAW1, DDX49, DMTN, DNAAF1, DRD5, DUSP16, DYNAP, EIF2B2, EIF2D, EIF4H, ELAVL4, ELSPBP1,
ENPP1, EOMES, EPHX1, ERICH3, ETFRF1, EZHIP, FADS6, FAM111A, FAM156B, FAM240C, FBXO47, FOXC2, FOXG1, FOXP3, GCGR, GIMAP4, GLYATL3, GOLGA8O, GPR142, GPR55, GYPB, GZMM, H2AC1, HAL, HAS1,
HCAR1, HCFC1R1, HGD, HIP1, HTR3C, IER5L, IGFL3, IMPG1, INAVA, ITPKA, JAML, KCNA5, KCNE4, KCNJ15, KIAA0586, KLHL38, LHFPL1, LRG1, LRRC31, LRRC52, LY6G6C, LY6H, LY96, LYVE1, MAGEA12,
MKNK1, MRLN, MRPL14, NFAM1, NLRP9, NOC2L, NOS1AP, NOX1, NPAS4, NPFF, NPIPA8, NR1H4, NTRK1, NUDT2, OC90, OPALIN, OPRM1, OR10A5, OR11A1, OR1L8, OR2AG1, OR2B6, OR3A1, OR56A4, OR56B2,
OVOL3, OXTR, P2RX2, PATL2, PBOV1, PCBD1, PCDHA7, PCDHA8, PCDHB12, PCDHGA12, PCDHGB1, PCK1, PDPR, PHOSPHO1, PI4K2B, PLA2G12B, PLEKHG1, PLXDC2, POTEA, PPCS, PPP1R1C, PPP1R27, PRAP1, PRDM2, PRSS21,
PRSS33, PRSS38, PRSS57, RAB40AL, RALGPS1, RBCK1, RC3H2, REN, RGSL1, RHOXF2B, RNASE9, RNF225, RNF227, RNLS, RPE65, S100A1, SC5D, SCGB3A1, SCN10A, SELE, SERPINI2, SGTA, SIDT1, SIM1, SIRPB1,
SLC26A9, SLC35B2, SLC38A3, SLC4A10, SLC7A4, SP100, SPDYE6, SPEGNB, SPEM1, SPRR2B, SSC5D, STAP1, STARD6, SVOP, SYNCRIP, TAF9B, TAL2, TEX53, TLL2, TLR9, TMEM26, TMEM275, TMPRSS12, TP73, TPRX1,
TRIM10, TRIM55, TSNAXIP1, TYR, UBXN10, USH1G, USP25, UTS2R, VCX3A, VIT, VWA5B1, VWA7, WDFY1, WNT10B, WNT11, YKT6, ZBTB42, ZC3H11B, ZEB2, ZNF366
